Organism: Rattus norvegicus
Source: Enrichr library TG GATES 2020
Set type: genes differentially expressed in rat or human cells and tissues after a compound
Resource: https://toxico.nibiohn.go.jp/english/

Genes (80):
- Stbd1 (starch binding domain 1)
- G0s2 (G0/G1switch 2)
- Sgk1 (serum/glucocorticoid regulated kinase 1)
- Nrg1 (neuregulin 1)
- Cystm1 (cysteine-rich transmembrane module containing 1)
- Ptgis (prostaglandin I2 synthase)
- Lsp1 (lymphocyte-specific protein 1)
- Avpr1a (arginine vasopressin receptor 1A)
- Dll1 (delta like canonical Notch ligand 1)
- Ephx1 (epoxide hydrolase 1)
- Dusp1 (dual specificity phosphatase 1)
- Ppp1r10 (protein phosphatase 1, regulatory subunit 10)
- Slc1a4 (solute carrier family 1 member 4)
- Mmd2 (monocyte to macrophage differentiation-associated 2)
- Uba5 (ubiquitin-like modifier activating enzyme 5)
- Ugt2b34 (UDP glucuronosyltransferase 2 family, polypeptide B34)
- ALDR5
- Ugt2b1 (UDP glucuronosyltransferase 2 family, polypeptide B1)
- Tmem144 (transmembrane protein 144)
- Magee1 (MAGE family member E1)
- Cxcl1 (C-X-C motif chemokine ligand 1)
- Fdft1 (farnesyl diphosphate farnesyl transferase 1)
- Gsta3 (glutathione S-transferase alpha 3)
- Epcam (epithelial cell adhesion molecule)
- Pou2f1 (POU class 2 homeobox 1)
- Cldn10 (claudin 10)
- Tiparp (TCDD-inducible poly(ADP-ribose) polymerase)
- Idnk (Idnk, gluconokinase)
- Tsc22d1 (TSC22 domain family, member 1)
- Acat2 (acetyl-CoA acetyltransferase 2)
- Slc13a4 (solute carrier family 13 member 4)
- Ip6k2 (inositol hexakisphosphate kinase 2)
- Ca1 (carbonic anhydrase 1)
- Sgpl1 (sphingosine-1-phosphate lyase 1)
- Me1 (malic enzyme 1)
- Dido1 (death inducer-obliterator 1)
- Sri (sorcin)
- Nipal2 (NIPA-like domain containing 2)
- Itgae (integrin subunit alpha E)
- App (amyloid beta precursor protein)
- Gstm3 (glutathione S-transferase mu 3)
- Ca2 (carbonic anhydrase 2)
- Slc25a25 (solute carrier family 25 member 25)
- Adgrv1 (adhesion G protein-coupled receptor V1)
- Acyp2 (acylphosphatase 2)
- Fmo5 (flavin containing dimethylaniline monoxygenase 5)
- Zwint (ZW10 interacting kinetochore protein)
- Sparcl1 (SPARC like 1)
- Cyp3a23-3a1 (cytochrome P450, family 3, subfamily a, polypeptide 23-polypeptide 1)
- Klf6 (KLF transcription factor 6)
- Apoa4 (apolipoprotein A4)
- LOC134484068 (testis-specific gene A8 protein-like)
- Nek1 (NIMA-related kinase 1)
- Thoc5 (THO complex subunit 5)
- Acp3 (acid phosphatase 3)
- Sqle (squalene epoxidase)
- Ugt2b34l1 (UDP glucuronosyltransferase 2 family, polypeptide B34 like 1)
- Nqo1 (NAD(P)H quinone dehydrogenase 1)
- Cpt1a (carnitine palmitoyltransferase 1A)
- Slc22a8 (solute carrier family 22 member 8)
- Rtn4 (reticulon 4)
- P2rx5 (purinergic receptor P2X 5)
- Ier5 (immediate early response 5)
- Slco1a4 (solute carrier organic anion transporter family, member 1a4)
- Aldh1a1 (aldehyde dehydrogenase 1 family, member A1)
- Por (cytochrome p450 oxidoreductase)
- Cyfip2 (cytoplasmic FMR1 interacting protein 2)
- Proser2 (proline and serine rich 2)
- Mpzl2 (myelin protein zero-like 2)
- NAT8F6
- Cyp51 (cytochrome P450, family 51)
- Rasgef1b (RasGEF domain family, member 1B)
- Vav2 (vav guanine nucleotide exchange factor 2)
- Nfkbiz (NFKB inhibitor zeta)
- Cyp2j4 (cytochrome P450, family 2, subfamily j, polypeptide 4)
- Lox (lysyl oxidase)
- Ccdc125 (coiled-coil domain containing 125)
- Snx10 (sorting nexin 10)
- Lrrn4 (leucine rich repeat neuronal 4)
- Gadl1 (glutamate decarboxylase-like 1)

Gene list: 7d PHE
